# Origin Influences Apoptotic Priming GSE153025 1

Organism: Mus musculus
Source: Enrichr library RNAseq Automatic GEO Signatures Mouse
Set type: genes differentially expressed between conditions of a GEO RNA-seq study

Up-regulated or higher (250):
4930523C07Rik AB124611 Abca13 Abcc5 Abcg2 AC125149.3 AC133103.7 Acly Acot9 Acsl4 Acta2 Adam15 Adgre5 Agpat3 Amotl1 Ankrd44 Dao Apaf1 Apobec1 App Arhgef3 Arl15 Arrb1 Asb8 Atf7ip2
B3galt5 B4galt5 B4galt6 B4galt7 BC026585 Bcat2 Bin1 Bmp2k Casp9 Cass4 Ccdc90b Cdkn3 Ceacam16 Celf4 Cep162 Chd7 Cmtm3 Cndp2 Col20a1 Commd10 Cotl1 Cpeb4 Creb3l1 Cst7 Cttn
Cyp4f18 Cyp51 D630023F18Rik Dcbld1 Dgka Dhcr24 Dhcr7 Dixdc1 Dnaja4 Dnajb13 Dnmt3l Dock3 Dock7 Dpysl2 Egln1 Ehhadh Eid2 Espnl Fads6 Fbn2 Fcer1g Fcgr3 Fdft1 Fdps Fech
Ftl1 Fuom G0s2 Gadd45b Gal3st1 Gca Gm10601 Gm19345 Gm38158 Gm3883 Gm4294 Gna12 Gng11 Gpat3 Gpr141 Greb1 Gstm2 H2-DMb1 Helz2 Hmgcr Hmgcs1 Hnrnpll Hopx Hoxa10 Hoxa9
Hoxb13 Hpgd Hpse2 Hsd17b7 Icam1 Idh1 Idi1 Ifi30 Igf2r Il11ra1 Il21r Inppl1 Insig1 Iqcg Itgal Itgb2 Itpr2 Itprid2 Jdp2 Kbtbd7 Kcnf1 Kctd14 Klk8 Lcp2 Lct
Limk2 Lin28a Liph Lonrf1 Lss Mansc1 Map1b Map3k20 Map4k5 Mcfd2 Mfap3l Micu1 Mknk1 Mospd2 Mpv17 Msl3l2 Msmo1 Mst1 Mtres1 Mvd Nagk Nceh1 Nectin2 Neu1 Nkiras2
Nsdhl Nt5dc2 Nxt2 Osbpl2 Osm Parvb Pcnx1 Pde7a Pi16 Pkd1l2 Pkib Pkp3 Pla2g5 Plin2 Pls3 Pmvk Ppp2r5a Prkcb Prxl2a Ptgir Pvrig Rab28 Radx Ralb Ranbp17
Rasal3 Rhou Rims3 Rora RP24-160I20.1 Sat1 Sc5d Scarb1 Scly Selenon Sephs2 Sla Sgpp1 Shroom2 Skap2 Slc16a3 Slc25a24 Slc2a13 Slc2a5 Slc2a6 Slc36a4 Slc43a3 Slfn4 Smcr8 Sncaip
Snx13 Acat2 Xdh Sox13 Sqle Stab2 Stard4 Stx2 Svil Syne2 Syngap1 Tanc2 Tbc1d30 Tceal8 Tceal9 Tcf24 Ticam2 Tigar Tlcd2 Tmem126a Tmem144 Tmem273 Trim9 Tspan5 Tspoap1
Tst Tstd3 Tubb2a Ube2d2b Ugp2 Unc119 Vamp4 Vav3 Vps26a Washc2 Zbtb38 Zbtb40 Zbtb8a Zcchc14 Zcchc3 Zcchc4 Zfp1008 Zfp110 Zfp111 Zfp781b Zfp820 Zfp991 Zfp992 Zfp995 Znf41-ps

Down-regulated or lower (250):
2210418O10Rik, 2900026A02Rik, 9030619P08Rik, Abca4, Abhd6, Adamts3, Adcy2, Add3, Adgrl2, Aff3, Afm, Ahcyl2, Ajuba, Akt3, Alpi, Alpk2, Angpt1, Ap1s3, Arap2, Arl2bp, Armc10, Arx, Asb13, Asph, Atp2b4,
Axl, Bace1, Bcl11a, Bcl2, Bex6, Bicd1, Bmyc, Bsn, Calcrl, Camsap3, Caprin2, Cblb, Ccdc85c, Chml, Chrnb1, Clstn1, Cnn3, Cntnap1, Cpne2, Crhbp, Csnk1g3, Csrnp1, Ctsc, Cxxc5, D630039A03Rik,
D630045J12Rik, Ddx6, Def8, Dennd4a, Dennd5b, Deptor, Dipk1b, Dkkl1, Dlg3, Dnaja1, Dnajc28, Dsc2, Egln3, Eml5, Entpd5, Ephb2, Eps8l2, Etv4, Etv5, Etv6, Eya1, Fabp12, Fabp4, Fabp5, Fads3,
Fam117a, Fam169a, Fam20a, Fbxl19, Ffar4, Fhdc1, Fosl1, Foxd1, Frmd6, Fxyd1, Fzd4, Fzd7, Gabarapl1, Gabbr1, Galnt6, Gcnt1, Gem, Glg1, Gm14296, Gm2004, Gm5111, Gm8113, Gm9821, Gnptab, Gorasp1,
Gpr171, Gvin1, Gvin4, H2-Aa, H2-Ob, H2-T23, Hdac7, Hip1r, Hipk2, Hk3, Hmgxb4, Hoxb3, Hoxb4, Htr1b, Ifi47, Ift81, Irak3, Itga4, Itgb7, Itih5, Kcnk12, Klf8, Klhl23, Klrb1c, Lama5,
Lamc1, Large1, Large2, Lcn4, Lgals3bp, Lifr, Ly6e, Map3k5, Map7, Mast4, Mc5r, Mcpt8, Mecom, Mlkl, Msh2, Mx1, Myl6b, Myog, Nanos1, Nat8l, Ncs1, Ndrg2, Nfat5, Nfya, Nlgn2,
Myc, Nqo1, Tec, Nrip1, Nudt12, Nup210, Ocln, P2ry14, Pacs1, Padi4, Pakap, Pgm2l1, Phka2, Phlpp2, Pim1, Pim2, Pknox2, Plxdc2, Plxna3, Poll, Prep, Psen2, Ptch1, Ptprcap, Qki,
Rab10, Rab38, Rai14, Rapgef3, Rell2, Repin1, Resf1, Rev1, Rftn1, Rgl1, Rhobtb1, Ripor2, Rnd3, Rps6ka3, Rras2, Sall3, Sema6d, Serpina3g, Serpine2, Serpini1, Sesn3, Shfl, Shisa7, Sinhcaf, Slc15a2,
Slc35f5, Slco3a1, Slco5a1, Slfn3, Smagp, Snx30, Socs2, Spint2, Spns2, Spns3, Spred1, Spry1, St3gal4, St8sia4, Stk26, Strc, Stxbp6, Syne4, Tax1bp1, Tbc1d10c, Tbc1d2, Tbc1d31, Tet1, Tgtp2, Tiam2,
Tjp2, Tmem176a, Tmem176b, Tmem178, Tmem243, Tnfsf11, Tpm2, Treml2, Trim13, Trim28, Tsc22d3, Tspan13, Tubb3, Tut4, Twsg1, Tyro3, Ube3c, Ubr3, Usp44, Vegfc, Vopp1, Xylt1, Zdhhc8, Zfp36l1, Zfp599

Study: GSE153025
